Organism: Homo sapiens
Source: Harmonizome dataset LINCS L1000 CMAP Chemical Perturbation Consensus Signatures
Set type: small molecule perturbation
Association: gene-small molecule associations by differential expression of gene following small molecule perturbation
Measurement: gene expression by L1000 assay

Increased expression (74):
- PIGB (phosphatidylinositol glycan anchor biosynthesis class B)
- AMMECR1 (AMMECR nuclear protein 1)
- NOS3 (nitric oxide synthase 3)
- NFKBIE (NFKB inhibitor epsilon)
- DFFA (DNA fragmentation factor subunit alpha)
- COL4A5 (collagen type IV alpha 5 chain)
- PSMD10 (proteasome 26S subunit, non-ATPase 10)
- CD40 (CD40 molecule)
- FGL2 (fibrinogen like 2)
- PCCB (propionyl-CoA carboxylase subunit beta)
- PDSS2 (decaprenyl diphosphate synthase subunit 2)
- TGS1 (trimethylguanosine synthase 1)
- CD72 (CD72 molecule)
- TRIM21 (tripartite motif containing 21)
- TYW2 (tRNA wybutosine-synthesizing protein 2)
- COL4A6 (collagen type IV alpha 6 chain)
- PRKACB (protein kinase cAMP-activated catalytic subunit beta)
- IKBKG (inhibitor of nuclear factor kappa B kinase regulatory subunit gamma)
- SEMA4A (semaphorin 4A)
- NAGPA (N-acetylglucosamine-1-phosphodiester alpha-N-acetylglucosaminidase)
- ATP10D (ATPase phospholipid transporting 10D (putative))
- FMO1 (flavin containing dimethylaniline monoxygenase 1)
- FCHO1 (FCH and mu domain containing endocytic adaptor 1)
- ATG4A (autophagy related 4A cysteine peptidase)
- SOCS1 (suppressor of cytokine signaling 1)
- MTERF3 (mitochondrial transcription termination factor 3)
- CNNM2 (cyclin and CBS domain divalent metal cation transport mediator 2)
- ARHGEF3 (Rho guanine nucleotide exchange factor 3)
- H2BC9 (H2B clustered histone 9)
- POP1 (POP1 ribonuclease P/MRP subunit)
- FCGR2B (Fc gamma receptor IIb)
- COPS7A (COP9 signalosome subunit 7A)
- TNFRSF14 (TNF receptor superfamily member 14)
- SPOCK1 (SPARC (osteonectin), cwcv and kazal like domains proteoglycan 1)
- RENBP (renin binding protein)
- TLK2 (tousled like kinase 2)
- HYAL2 (hyaluronidase 2)
- CLCNKB (chloride voltage-gated channel Kb)
- DPH2 (diphthamide biosynthesis 2)
- TBP (TATA-box binding protein)
- TERT (telomerase reverse transcriptase)
- CDK19 (cyclin dependent kinase 19)
- HIBCH (3-hydroxyisobutyryl-CoA hydrolase)
- TFB2M (transcription factor B2, mitochondrial)
- MYCBP2 (MYC binding protein 2)
- UBE2G1 (ubiquitin conjugating enzyme E2 G1)
- SUPV3L1 (Suv3 like RNA helicase)
- CTNND1 (catenin delta 1)
- TSPAN9 (tetraspanin 9)
- PYGL (glycogen phosphorylase L)
- BMP4 (bone morphogenetic protein 4)
- RO60 (Ro60, Y RNA binding protein)
- TFB1M (transcription factor B1, mitochondrial)
- RPUSD2 (RNA pseudouridine synthase domain containing 2)
- MICB (MHC class I polypeptide-related sequence B)
- DENND1C (DENN domain containing 1C)
- EGF (epidermal growth factor)
- SEMA3F (semaphorin 3F)
- CIITA (class II major histocompatibility complex transactivator)
- CLEC2D (C-type lectin domain family 2 member D)
- RASAL1 (RAS protein activator like 1)
- MINPP1 (multiple inositol-polyphosphate phosphatase 1)
- P2RX5 (purinergic receptor P2X 5)
- TMEM51 (transmembrane protein 51)
- IL21R (interleukin 21 receptor)
- IFI16 (interferon gamma inducible protein 16)
- AGPS (alkylglycerone phosphate synthase)
- H2AC6 (H2A clustered histone 6)
- LSG1 (large 60S subunit nuclear export GTPase 1)
- RRP8 (ribosomal RNA processing 8)
- TM9SF3 (transmembrane 9 superfamily member 3)
- PIR (pirin)
- OGFOD3 (2-oxoglutarate and iron dependent oxygenase domain containing 3)
- ACOT7 (acyl-CoA thioesterase 7)

Decreased expression (98):
TENT4A, VPS28, CCT5, RPS5, TAF5L, NPFFR1, UBR7, MARCHF6, ELAVL2, PPIEL, SCN1A, DTNA, PIWIL2, ACOT9, PPEF2, ATP1B4, DSCAM, GATA2, SLC12A7, PRKCH, CACNA1G, ADAMTSL4, RPS27A, KCNQ2, FCAR,
NTNG1, GPX4, RPS27, THBS4, SNAP91, NDUFS6, NDP, EDF1, OCM2, KIF1A, TOMM20, GOLPH3, RPL6, CALCR, PKNOX2, EN1, STX2, MEG3, CSPG5, PRKG1, ADGRB3, CACNA1D, RRH, SLC25A3, C1orf105,
MMP19, RPL19, TUB, SPTB, SYNDIG1, ABCG2, GALR1, HAS2, SYCP1, ABCC9, GFM1, EIF3H, PPP2R5E, RPS29, FERMT2, ID4, SMR3B, RERGL, PNLIPRP2, SDHA, SCN4A, ASIC4, SDHAP1, TMPRSS15, COX6B1,
GPR37L1, TRIO, CCDC144A, CAV3, GPR85, SLC24A3, RBM34, SLC6A20, XIAP, RPL35A, PRLR, ZNF423, RYR3, LSAMP, PROX1, CLDN5, ZBTB18, GCKR, OPRL1, PWAR5, KCNJ9, GABRB2, MYO7B

Set: BRD-K77221985
